Organism: Homo sapiens
Source: Harmonizome dataset DeepCoverMOA Drug Mechanisms of Action
Set type: drug perturbation
Association: gene-small molecule associations by differential expression of gene following small molecule perturbation
Measurement: protein expression by mass spectrometry

High expression (98):
SEMG1, SEMG2, HERPUD1, ATF3, NFE2L1, LAMB3, SERPINE1, SESN2, PIP, ABHD2, TSPYL2, IFRD1, TMBIM6, TUFT1, HMGCR, JUN, ISG20, RND3, ARG2, DNAJB9, MAP1LC3B2, LRRC58, FGF19, SARAF, HSPA5,
F5, HKDC1, TNKS, STC2, HRH1, SEC11C, TRIM16, TULP3, MICAL2, CREB3L2, GEM, RNF145, BLZF1, TEN1, TMEM39A, TUB, CREG1, NBR1, MCL1, HMGCS1, SEL1L, OSGIN2, SELENOS, UAP1, WIPI1,
SELENOK, CCDC158, LAMC2, OS9, CCN2, UPP1, LYSMD3, WSB1, TOR1AIP2, TNFAIP1, FGA, ATXN1, TMEM59, HYOU1, NIBAN1, TNFRSF10B, CLU, MAP1B, HBA1, SYVN1, INAVA, COL12A1, ARHGAP23, CDKN1B, ABCB11,
CCN1, IBTK, MARCHF6, UBE2J1, NFIL3, COL14A1, SGCB, VTN, PIP5K1A, C1QTNF3, USP53, PNPLA8, CYP4F11, RNASE4, IGFBP3, LAPTM4A, DAAM1, SEC24D, MAFF, UBC, DGKD, FGB, OCLN

Low expression (100):
EVA1C, ABHD14A, STMN3, LINGO1, PCLAF, CDCA7, CUEDC2, PRELID1, CDC20, HOXB7, PTTG1, TRIB1, ZNF580, SOX9, UHMK1, RTL8C, ZIC2, IER5L, CD320, ERVMER34-1, SDC1, HMCES, CCNA1, MMP15, TNS4,
PDP2, NECTIN1, MT1F, NEO1, TCF3, MSX1, KLHL23, CCNA2, BMPR1A, TPGS2, PITX1, SCAND1, BUB1, EPOP, KLF10, SEMA6B, CEP72, NEK2, ANTKMT, EXO1, KLF13, TCF19, TOB2, PIMREG, COA5,
CBX2, PDE4B, RNF216, SOX4, PRC1, TP73, CYB5A, EREG, CXXC5, FBXO5, ONECUT3, IRX4, HOXB8, KLHL42, MT2A, CCNI, KIF18B, AURKA, ESCO2, CCNB1, CDC25B, KMT5A, KIF22, FOXC1, ZNF367,
RARG, SKP2, TMEM98, PTPRD, NPTXR, ADGRL1, PLK1, ARHGEF39, TYSND1, ILRUN, RHOBTB3, NEIL3, CYP24A1, SDC4, PKMYT1, CDCA7L, TCF12, RAD51AP1, SORL1, ST6GAL1, MID1IP1, KIFC1, CHST12, PSRC1, SUV39H1

Set: NMS-873
Link: https://pubchem.ncbi.nlm.nih.gov/compound/71521142
